Gene list: ANO1 knockdown 96h HT29
Species: Homo sapiens
Database: Enrichr library L1000 Kinase and GPCR Perturbations
Set type: genes differentially expressed after knockdown, knockout, mutation or overexpression of the named gene
Resource: https://clue.io/

Up-regulated or higher (300):
BTNL2, KCNMA1, RREB1, CPM, LRP6, NRTN, MOSPD2, TRIM5, SPP1, HECW1, OR3A3, IFI35, GSDMB, ESRRA, CCDC33, CRYGB, TET3, KAT8, ALK, MAPKAPK5-AS1, PALB2, PHC3, CHAT, KIAA1549L, GFER,
GJA8, WDR5B, ASCL2, ZBTB7B, CHRNB3, TACR1, SCN7A, SLC1A4, RPS23, SIGLEC8, MKLN1, LOC100294145, TNS1, REL, KIFC3, AK2, TMBIM1, TONSL, PPFIBP2, C2orf72, FOXO4, ERC1, GP6, SP140L, RHPN1-AS1,
MAP2K5, SLC18A3, ICA1, ZNF460, CEACAM4, DNAJC4, P2RX2, KLF8, COG5, PATZ1, GRK1, YIF1B, TBX10, ART1, IL1RAPL2, TTC21B, PSG9, APOBEC1, H2BC15, STXBP5L, SMOX, ROCK1, SIRT5, DLX2, RPS21,
PAK5, SNCA, IGSF9B, WSCD2, SPAG11B, LLGL1, RBM6, CD7, COPZ1, GRIK3, COL19A1, ACSL6, HAPLN1, TBL3, BMX, VRK3, EPB41L4A, TSPO2, LOC257152, CHMP2A, LENEP, CRISP1, NRIP2, H2BC13, RPS19,
RFC1, FGF12, CCT8, ACTA2, PTPN12, COLQ, FRAS1, GPX5, LOC440792, ANP32A-IT1, PSPN, PVT1, KLHL36, HLCS, ADI1, NOS1, CCR3, MLNR, SUMO4, ERBB3, FHL3, RRP8, OR12D2, FBXL6, ASPHD1,
DLG4, SNTG2, ACAP2, PTGER3, GART, ATP6V1H, ST6GALNAC2, SLC16A3, TEDC2, HES2, PPP2R2B, GABRA3, TSSK1B, ATXN3L, MTSS2, ATP10B, GABRB2, OPN1SW, RPAP1, TAAR5, INO80D, IL21, ULK4, CCL2, LOC100131510,
MID1IP1, LGSN, MUC8, HLA-DMB, ZBTB48, KLF7, UTP14A, PPIP5K2, NR3C1, GCDH, SLITRK2, IDS, HNRNPUL1, MC5R, ARB2A, KCND1, CRYZL1, GNL3LP1, MTMR3, ATRX, MMP3, RIN3, KIF5C, REN, CFAP70,
MTHFD2, BTNL3, NPDC1, GLRA1, VAC14, ADAM5, CBLB, ZNF343, OR7A5, ADD2, FASLG, TM4SF20, STX4, PLA2G2E, R3HDM4, EDEM2, LRIT1, ADAM7, TMEM223, ZNF37BP, S100A5, OR1F2P, SLC5A7, ZBTB7C, MYO6,
GSTM2, NUP133, AMELX, CELA2B, VPS45, APBA3, LTC4S, PPARD, DBH, DNPH1, CNOT8, PRG4, SLC22A2, TRIP11, MAOA, PTPRN, ABO, ARSF, PRKAG2, ACAD10, SHOX, CEBPG, DNM3, ARHGEF11, AP4E1,
MTMR8, ZSCAN2, CASS4, MBL1P, AGFG1, RPE, CD83, AIP, RAB3IL1, EPS8L3, LOC339290, ARHGEF26, AQR, SYN3, GPBP1L1, FBXL18, TMED2, HAND2-AS1, SEMA4G, DTNA, LOC145678, SLC4A7, MLXIPL, CRYBA4, ERV3-2,
GRIA2, GEMIN8, RAB6A, CDY1, SLC26A2, FLJ20712, LARGE1, REG1CP, CLOCK, DAD1, IL24, SNRNP200, GLRX3, ERCC4, HLA-A, ALOX5, SULT1E1, KCNJ13, LPAL2, MTNR1A, TLR1, SDHD, PCDHGA11, RNASE4, MFSD11,
ZNF384, NBPF10, PDC, WDR25, EFR3B, PYCR3, PEX16, MRPS12, GSTM1, WDR77, OR2J2, EXOSC5, CATSPERB, UXS1, ULBP1, EXTL2, DRD2, F2, CRYBA2, SP100, GAD2, EFCC1, RCVRN, NOS1AP, DTX2

Down-regulated or lower (300):
ACACB, ACAT2, ACKR5, ACSM3, ADGRA2, AFF1, AFF4, AKIRIN2-AS1, ALDOAP2, ANAPC2, ANKRD12, ANKRD36BP2, ANKS1B, AP4M1, AP4S1, APOBEC3B, ASIC3, ATAD2B, ATF1, ATP6V0D1, AVPR2, B9D1, BCAP29, BCO1, BMPR1B,
BMS1, BORCS8, CACNB3, CADM4, CCDC134, CCDC82, CCHCR1, CCS, CDK19, CDK5R2, CDKN2B, CEACAM3, CEMIP2, CFAP410, CFAP74, CGGBP1, CHAD, CHRNE, CLN6, CNN2, CNTLN, CNTNAP2, CSTF2, CT62, CTAGE9,
CUTA, CYP19A1, CYP4A11, CYP7B1, DDX19A, DDX28, DDX4, DGKE, DHDDS, DNAJB1, DPF3, DRAP1, DRC4, DTNB, ECPAS, EEF1B2, EHMT2, EIF2B4, EIF5, EMILIN1, ENOPH1, ENPP4, EPHA1, ERICH1, FAM182A,
FAM186A, FANCL, FGF8, FHL2, FOS, FRS3, FSCN3, FUBP3, FZD8, GARNL3, GAST, GATB, GCN1, GDF2, GFRA2, GLRA2, GNA11, GNAQ, GRK4, GSTK1, H2AC15, H2AX, H2BC11, H2BC7, H4C8,
HCFC2, HDAC11, HDGFL3, HERC1, HESX1, HIP1R, HLA-DOA, HOXA6, HSF2, HUS1, HYMAI, IFNA6, IKZF2, IL36A, IMPA2, IMPDH1, INPP5E, INPP5J, IRF4, ITGAM, ITGB5, IZUMO4, KCNA3, KCNIP2, KDM5B,
KIF25, KIFC1, KMT2A, KRR1, KRT3, KRT76, LAS1L, LDHAL6B, LDHC, LINC01711, LOC100287590, LORICRIN, MAP2K4, MAP7, MBD5, MBOAT7, MCAM, MED4, METTL2B, MPL, MRPL19, MRPL35, MRPS16, MRS2, MS4A5,
MSRB1, MTMR1, MTO1, MYL7, NCBP3, NCKAP1, NFKB2, NKAIN1, NOL10, NPY4R, NRAS, NRF1, NSF, NUP88, OAZ3, ODAD2, OGDH, OGFOD3, OR10C1, OR52A1, OR5I1, OXCT1, OXCT2, P4HB, PBX2,
PCDHA3, PCDHB13, PDK2, PDZRN4, PEX14, PHIP, PIH1D1, PIWIL2, PKD2L2, PLA2G5, PLEKHH3, PLOD3, PMEL, PNKP, POLD3, POLR2J4, POM121L9P, POPDC2, POU6F1, PPM1A, PPP1R7, PPP2R1B, PPP2R3B, PPP2R5A, PPT1,
PRDM13, PRDM16, PRPF38B, PRPH2, PRPS1L1, PSMA2, PSMB1, PSMD9, PTGDR, PTPA, PYY2, RAB3A, RAB40B, RAD51D, RFXAP, RHOD, RIOK3, RMI1, RMND5B, RPAIN, RPL13, RPN1, RPS15A, RPS28, RPS3,
RRS1, RSU1, RXFP3, S100PBP, SAE1, SCAND2P, SCARA3, SCIN, SDK2, SEMA3B, SENP5, SF3B1, SHPK, SIGLEC5, SLC25A20, SLC6A4, SMARCD1, SMG6, SOX5, SUCLG1, SUPT20H, TAF9B, TCP10L3, TEX10, TEX28,
TFEB, TIMM8A, TM2D1, TMED5, TMEM121, TMEM14A, TOE1, TRAF6, TRAFD1, TRGV5, TRIM52, TRPA1, TRPM3, TSPAN15, TTLL3, TTLL5, TULP1, TWF1, UBE2A, UBE2N, UBE3B, UBXN4, UCP3, UEVLD, UNC5C,
URGCP, USP10, USP33, UTF1, VDAC2, VN1R1, VPS33A, VWA7, WIPI2, WNT16, XPNPEP1, ZBP1, ZCCHC8, ZKSCAN7, ZMYM4, ZNF174, ZNF205, ZNF212, ZNF254, ZNF286A, ZNF324, ZNF385D, ZNF473, ZNF821, ZSCAN12
